Organism: Homo sapiens
Source: Harmonizome dataset LINCS L1000 CMAP Chemical Perturbation Consensus Signatures
Set type: small molecule perturbation
Association: gene-small molecule associations by differential expression of gene following small molecule perturbation
Measurement: gene expression by L1000 assay

Increased expression (179):
URB2, SORL1, TARDBP, GBP1, SYNGR1, CNTNAP2, IFIT1, NUP153, PSG9, TUBB4B, RAP2B, DIPK1A, PRKCI, AOAH, NUP155, SLC17A1, MCAM, ANKRD34C, CD93, ADCYAP1, FGL2, FGFR4, ROGDI, RTN2, TRIM10,
ADRB2, SLC14A1, SAMHD1, QPCTL, SEMA3F, MYO1F, KRT23, CUL3, RAB3B, TRPM3, HSPA12A, OR1D2, TBX21, SNCA, SLC17A6, ADAM19, SYN3, SLC4A1, CCNE1, TRHDE, RPH3A, CTNND1, CDH6, SSTR3, LAS1L,
B3GAT1, XRCC6, TCP10L, KIF11, SACS, FUBP3, GDPD5, ZMYM2, DOCK5, P2RY2, CX3CR1, COL4A1, CLTCL1, INA, TOR1A, FLT3, SMTN, FSTL1, EYA4, PRF1, P2RX5, NTF3, HTATSF1, CCNA1, TMCC2,
KIAA1614, CDADC1, IFITM3, RIC3, CCDC198, NHLH2, SNHG3, NUDT15, SPEN, ZBED2, UBE2G1, CPNE6, MTCL1, SLC17A3, LILRA1, MAP2K4, EHD3, PIK3CD, PAK2, HPS6, ATP6V1B1, NECTIN1, SCN7A, KCNJ1, MYH8,
CUTA, ICE1, THSD4, FTSJ3, UNC93A, RHBDL1, AGL, PACC1, LSM14A, POMT1, SIRPB1, PLK2, PART1, ERCC6L, LRTM1, CASP1, MICAL1, PPM1G, SH3TC2, TNF, NISCH, APOBR, NKG7, CST7, LAG3,
CER1, CEP72, POLRMT, ASMTL, RBFOX2, FXN, EFHD2, NEUROD2, TMEM35A, THAP4, TUBB3, NACC2, RAB11A, SERPINB2, ADGRL2, KIF20B, LMNB1, ANXA2, HMGB1, KIR3DL3, FGFBP1, GUCY1A2, FST, PCBP4, RTF1,
CHRNA1, CARD10, CRLF2, NCAPD3, NACAD, TIMM50, PIP, DALRD3, JPH2, TFEB, WNT3, CCNA2, FCN1, SLC4A3, TULP2, ITGA8, SCARF1, NOC2L, WNT7A, LUC7L3, TRPC3, CNN2, RSAD2, BBOX1, MTAP,
KCNH6, PDE12, KIAA0930, APOBEC3A

Decreased expression (207):
DDIT4, ASCC1, KRCC1, EPS8, GATAD1, TSC22D3, LGALS8, SAP30, ATP6V1F, DECR1, SLC35B1, KLHL27, ZNF212, SLC38A6, RNF13, TFG, PEX12, CHCHD2, ABHD4, BET1, MUC5AC, RXYLT1, MLH1, GCNT3, EIF4EBP1,
CDK4, TMBIM1, GTF3C3, BAG3, MON2, ZNF274, TMEM208, TBL2, CTDSP2, PGCKA1, AGR2, PRKAG1, HLA-DMA, EEF1AKMT3, TMEM134, CLN3, SGK2, CDK2AP2, PRELID3A, ANXA7, STAM2, SNHG32, SLC25A40, PCK2, CEBPB,
ZNF3, CALU, ZNF282, YIPF2, MSX1, SEC13, ADPRM, MCOLN3, RGS2, PSMB1, MAVS, GORASP2, HAUS4, SLC7A11, WIF1, TRMO, DCLRE1C, HTATIP2, PHF20L1, ULBP2, ARL4A, CACYBP, PDCD6IP, EIF5, SLC38A7,
OXSM, RUSF1, MOCS2, KAT8, P4HA2, STAMBP, MTCH2, RNF146, HMGCL, CLCN3, ME1, RHEBP1, GALNT12, DUS4L, SLC35E3, TSPAN31, YIPF6, MRPS33, MRPL18, LRIF1, INSL4, XBP1, PIGP, ARHGEF2, MED8,
HNRNPDL, LYRM2, RAMP1, UFD1, SULT1A1, POLDIP2, SCCPDH, RNFT2, BRAF, INPP1, CD34, MIA, TANK, EIF2S2, VIPAS39, MYC, SMIM14, ZNF785, MLLT11, CNPY2, PMS2P3, SDHB, PSMA7, CGREF1, SSX1,
ASF1A, SKIC8, CARS1, PIGH, IRAK4, MAGEH1, SAV1, ACO1, NFE2L1, SCRG1, BIRC3, MFSD6, ACOT13, ZFP36L2, RAB5IF, LYRM9, NRBF2, NAB2, TCEAL9, EIF1B, POLR2G, PLCB2, PIK3IP1, SCAND2P, DGUOK,
METTL25B, SETD5, NUPR1, FKBP4, TGDS, PPP1CA, CYP20A1, ANAPC10, ITGA10, CIITA, ITCH, CIDEC, BCL2L13, TM4SF4, CCL13, SEC24D, DMTF1, MKS1, RNFT1, YIF1A, KLHL12, NFKBIA, ARPC3, ABCD4, RPLP1,
ERCC5, HLA-DMB, SPINK1, FBXL14, PDIA4, NOS1AP, ABITRAM, TMEM243, TMEM59, DAPK1, TM2D1, SNAPC1, SERF2, PDK3, COMMD4, GPX7, ACP2, NFYC, NAXD, STX18, CGRRF1, NDUFV2, CTBS, IQCK, FICD,
SPX, BBS4, ATP6V1G1, B4GALT4, DNAJB1, SEPHS2, HDDC2

Gene list: drofenine
